Organism: Homo sapiens
Source: Harmonizome dataset LINCS L1000 CMAP CRISPR Knockout Consensus Signatures
Set type: gene perturbation
Association: gene-gene associations by differential expression of gene A following perturbation of gene B
Measurement: gene expression by L1000 assay

Increased expression (250):
RPS4Y1, FBXO11, HOPX, CDC20, DNAJA3, AUTS2, KRT19, DDAH1, EIF1AY, ID4, PNMA2, ENC1, NPR3, PLAAT3, S100A8, STK26, PROM1, FSTL1, HAS2, CASP2, LMNB1, CEACAM6, SIRT3, HTRA1, SNX7,
SPINK2, AMIGO2, CHI3L1, DNTT, TYMS, SCGB2A2, ANXA6, HMGCS1, TBL1X, CD81, GATAD2A, POLR2L, SH3BGRL, SCGB1D2, PPP1R3C, TPM4, DPYSL2, DDX3Y, TSPAN4, AKAP8, ADGRG2, BAX, RAD23B, ALDH1A2, ACTA1,
TIMP3, TLE4, PXDN, DLST, WASHC4, EIF5A, LAT2, IFITM2, SHB, CX3CR1, STC2, MXRA7, AZGP1, PHLDA1, VPREB1, NFATC3, CRYAB, EREG, BGN, PIK3C2B, CD200, TSPAN5, SLC7A5, UBE2S, DHFR,
COMP, ARHGDIB, SOX11, ITGAM, INSL3, IFITM3, TMEM176B, MSL2, RAB8A, XYLT1, PTK2B, INAVA, YBX3, ZNF91, SPIN1, HIRA, PTPRE, SLC17A3, NDUFA3, ENG, RBPMS, FABP7, CHI3L2, S100A12, MAOB,
PAPSS2, WASL, RASGRP2, ZNF117, TCTA, PDIA3, MGRN1, ACTN1, CTSD, EIF2S3, PITX3, VCAM1, PIK3R1, RCBTB2, WASF1, EZR, VAMP1, FXYD2, APH1A, GAL, BCHE, ZNF83, NFAT5, TAGLN, CCNA2,
RAD23A, PPID, KDM5D, TXLNA, SEPTIN9, DIAPH1, ZFP36L1, ANKRD11, RAP2A, PDZK1, DHRS2, AKR1B1, TNFRSF12A, MB, CEACAM8, ADAT1, NPIPB3, ARG1, ZNF551, CTSH, PGAM1, P3H2, TOX, LSM12, RGS13,
SFTPC, LIPC, COCH, BMP4, ADO, MIS18BP1, TNFAIP6, CKM, PON3, MS4A3, DLK1, AQP9, PLS3, NR1H2, GAB2, SLC2A5, FNBP1, MTCL1, PLK2, MICAL2, RNF125, ZNF711, CRABP1, SDC1, PTN,
TGFB1I1, TIPRL, KRT7, ACTN4, ZNF281, CTNND1, GLO1, PWWP3A, MET, SFTPB, MDM4, RBBP8, RIC8A, EFHD1, BEX1, PGGHG, NLRP2, GNL3L, JMJD6, DBF4, CLEC5A, CREB5, BBOX1, HNRNPA0, HOXA10,
JUP, PAX5, LITAF, CAPG, PPFIBP1, LRRC37A4P, MYBL1, STK38L, AMOTL2, CD22, ZNF264, IGFBP4, KIF3A, BCL2L1, EPS8L2, GLS, RASA2, BCAT2, CCDC88A, PRKCB, COL4A3, TUBA3D, GFRA1, TSPOAP1, CCND2,
TNPO3, KRAS, LRP5, COL2A1, PPM1E, MEST, KLF2, SMIM7, NKG7, CDH11, PLXND1, FXYD6, BCL6, HPN, ZNF562, NEK7, FAM110B, KRT23, HNRNPL, PMP22, KAZN, CLDN4, U2AF1, IGLL1, TACSTD2

Decreased expression (250):
TCIM, XIC, KYNU, TXNDC9, AKR1C3, ALDH1A1, RARRES1, ROBO1, CDCA4, PRKAR2B, DNAJC12, COL15A1, TM4SF1, PIR, CXCL11, UCP2, AKR1B10, AKR1C2, L1CAM, CYP1B1, LUM, AKR1C1, TFF1, PLA2G2A, GCH1,
DAXX, SERPINA3, ISG20, WDR7, SFRP1, SIK1, LRRN3, AGTR1, MT1G, LXN, CPE, REG1A, CD36, RALB, STXBP6, PON2, FABP1, EXOSC4, PCK1, PIP5K1B, FBLN1, IFI44, IFIT1, FZD6, CSGALNACT1,
CHGB, STOM, PLAT, MT1F, SAT1, MDK, MMD, CHN1, PDCD4, CTSC, ADAM28, LGALS3BP, CXCL10, SPON1, RTN1, GPX2, BIRC3, SLC44A4, MARCKS, SRPX, CXCL14, CXCL9, MX1, ASPN, CLTB,
PDE1A, ARHGAP15, DNAJC6, SST, IKBKE, SERPINB6, MT1HL1, MECOM, NR4A2, STC1, MT1H, ADAMDEC1, DCN, FGFR2, ITIH5, UBE2E3, TCN1, FCGBP, TBC1D9, GPA33, MMP3, ATF3, HLA-DOB, ARHGEF3, DEFB1,
CXADR, DEPP1, BASP1, CHGA, DUOX2, NGRN, STMN2, PDIA5, PDGFRL, CTSK, SORBS1, HOXB2, MT1E, CLEC2B, NUDT9, JCHAIN, ELL2, LGALS13, HOXB7, PMEPA1, SLC26A2, C1QTNF3, FABP4, MZT2A, TBX3,
CYBA, BTG3, FXYD3, DST, SEMA3B, ACVR1, GBP2, PTPRN2, SEMA3C, IL1R1, EVI2A, IFIH1, NELL2, ISG15, IDO1, TP53I3, DDX11, HCRT, OXA1L, RAB4A, ID1, GALC, SESN1, QDPR, OLFM1,
RELN, HLA-DMB, PDE2A, TOB1, RNF144A, IFI27, GOLT1B, ASAP2, SVEP1, PIK3IP1, ZDHHC14, NAAA, C3, PGD, WFDC1, FKBP5, NTS, AP1S2, PDK4, PBLD, ADH1C, HLA-DPA1, STEAP1, GEM, BTG2,
MTUS1, FAM13A, IL15RA, TBL1XR1, REG1B, OLFM4, RGS10, ASXL2, CCL11, ZFP36L2, PI3, GRIA2, SSR1, ASH2L, TNFSF10, TFDP1, CEMIP2, ZNF532, TAP1, HSD11B2, UGT2B15, TXNL1, MMP12, UPK1B, HOXB6,
IL15, S100A7, MT2A, AHNAK2, MINPP1, MLH1, GRAMD2B, MAL, MAP2K6, CFB, HERC6, GSN, XK, ASPH, S100B, CXCL8, VILL, JADE2, CDKN1C, HSPA2, CHN2, PDZRN3, SEL1L3, CCL20, IGF1,
TUBB2A, CARMIL1, WIPI1, GUCA2A, MT1X, NR4A1, DEFB4A, KLRB1, ACSF2, CHST1, SYNGR3, CYP1A1, GAD1, ST3GAL5, ESRP1, SAMHD1, TADA2A, SMPDL3A, LAMC2, NPY1R, NQO1, ABHD4, BHLHE41, PLPP1, SLC9D1

Gene list: HEPACAM
Link: https://ncbi.nlm.nih.gov/gene/220296
